Organism: Homo sapiens
Source: Enrichr library LINCS L1000 Chem Pert
Set type: genes differentially expressed after treatment with a drug or compound
Resource: https://clue.io/

Up-regulated or higher (87):
ABHD4, ACTA1, ADRB2, AHSA1, ASS1, ATP6V0E1, BASP1, BBX, BPGM, BTN3A2, CDK19, CDKN2A, CKM, COL11A1, COL2A1, COL4A5, CPNE3, CRABP1, CTH, CXCL13, DICER1, DLK1, DNAJA1, DNAJB1, DNAJB4,
EIF3H, ERMP1, FAM117A, FN1, FTH1, FXR1, GADD45B, GCLC, GPC3, GUCY1A1, H2AC6, HMOX1, HSPA1A, HSPA4L, HSPA6, HSPA8, HSPH1, IL1RN, INTS6, MAGED2, MAP7, MB, ME1, MLLT11, MSMB,
MSMO1, MYCN, NPR3, P4HA2, PHACTR2, PIK3R3, PLEK, PLEKHB2, PPBP, PRRC1, PRSS23, QPRT, RASA1, RCN1, RGS2, RHOBTB3, RPL31, S100A8, SAT1, SEC31A, SERPINH1, SH3BGR, SLPI, SNX3, SPR,
SPRR3, TARP, TBX3, TIMP3, TMEM45A, TNNC1, TNNT1, TTN, VGLL1, XBP1, XIST, ZKSCAN1

Down-regulated or lower (90):
- AKAP12 (A-kinase anchoring protein 12)
- ARL4C (ARF like GTPase 4C)
- C1R (complement C1r)
- CAPN1 (calpain 1)
- CCL2 (C-C motif chemokine ligand 2)
- CCP110 (centriolar coiled-coil protein 110)
- CDC45 (cell division cycle 45)
- CDC6 (cell division cycle 6)
- CDKN1A (cyclin dependent kinase inhibitor 1A)
- CDT1 (chromatin licensing and DNA replication factor 1)
- CENPU (centromere protein U)
- CXCL14 (C-X-C motif chemokine ligand 14)
- DPYSL2 (dihydropyrimidinase like 2)
- DTL (denticleless E3 ubiquitin protein ligase adapter)
- DUSP4 (dual specificity phosphatase 4)
- DUSP6 (dual specificity phosphatase 6)
- EAPP (E2F associated phosphoprotein)
- EEF1A2 (eukaryotic translation elongation factor 1 alpha 2)
- EPHB2 (EPH receptor B2)
- EZH2 (enhancer of zeste 2 polycomb repressive complex 2 subunit)
- FABP5 (fatty acid binding protein 5)
- FANCI (FA complementation group I)
- FEN1 (flap structure-specific endonuclease 1)
- FOSL1 (FOS like 1, AP-1 transcription factor subunit)
- FXYD3 (FXYD domain containing ion transport regulator 3)
- GINS2 (GINS complex subunit 2)
- GNA15 (G protein subunit alpha 15)
- GPD1L (glycerol-3-phosphate dehydrogenase 1 like)
- GSN (gelsolin)
- HELLS (helicase, lymphoid specific)
- HLA-DQB1 (major histocompatibility complex, class II, DQ beta 1)
- IER3 (immediate early response 3)
- IGFBP5 (insulin like growth factor binding protein 5)
- INAVA (innate immunity activator)
- INPP4B (inositol polyphosphate-4-phosphatase type II B)
- ITGA6 (integrin subunit alpha 6)
- ITGB4 (integrin subunit beta 4)
- JUN (Jun proto-oncogene, AP-1 transcription factor subunit)
- KLF4 (KLF transcription factor 4)
- KRT15 (keratin 15)
- LIG1 (DNA ligase 1)
- MCM10 (minichromosome maintenance 10 replication initiation factor)
- MCM3 (minichromosome maintenance complex component 3)
- MCM4 (minichromosome maintenance complex component 4)
- MCM5 (minichromosome maintenance complex component 5)
- MCM6 (minichromosome maintenance complex component 6)
- MCM7 (minichromosome maintenance complex component 7)
- MELK (maternal embryonic leucine zipper kinase)
- MMP12 (matrix metallopeptidase 12)
- MUC1 (mucin 1, cell surface associated)
- MYBL2 (MYB proto-oncogene like 2)
- NELL2 (neural EGFL like 2)
- OLFM4 (olfactomedin 4)
- OSBPL10 (oxysterol binding protein like 10)
- PAFAH1B3 (platelet activating factor acetylhydrolase 1b catalytic subunit 3)
- PAQR4 (progestin and adipoQ receptor family member 4)
- PCNA (proliferating cell nuclear antigen)
- PHLDA1 (pleckstrin homology like domain family A member 1)
- PNMA2 (PNMA family member 2)
- POLE2 (DNA polymerase epsilon 2, accessory subunit)
- PRDX2 (peroxiredoxin 2)
- PRKDC (protein kinase, DNA-activated, catalytic subunit)
- PRSS3 (serine protease 3)
- PXMP2 (peroxisomal membrane protein 2)
- RAP1GAP (RAP1 GTPase activating protein)
- RFC2 (replication factor C subunit 2)
- RFC5 (replication factor C subunit 5)
- RFTN1 (raftlin, lipid raft linker 1)
- RPS6KA1 (ribosomal protein S6 kinase A1)
- RRM1 (ribonucleotide reductase catalytic subunit M1)
- RRM2 (ribonucleotide reductase regulatory subunit M2)
- RTN1 (reticulon 1)
- SATB2 (SATB homeobox 2)
- SERPING1 (serpin family G member 1)
- SFN (stratifin)
- SFRP1 (secreted frizzled related protein 1)
- SLC43A3 (solute carrier family 43 member 3)
- SOX9 (SRY-box transcription factor 9)
- STEAP3 (STEAP3 metalloreductase)
- STX1A (syntaxin 1A)
- SUB1 (SUB1 regulator of transcription)
- TCN1 (transcobalamin 1)
- TFDP1 (transcription factor Dp-1)
- TFF1 (trefoil factor 1)
- TIAM1 (TIAM Rac1 associated GEF 1)
- TK1 (thymidine kinase 1)
- TNC (tenascin C)
- TUBA4A (tubulin alpha 4a)
- VDR (vitamin D receptor)
- YWHAH (tyrosine 3-monooxygenase/tryptophan 5-monooxygenase activation protein eta)

Gene set: LJP006 HCC515 24H-geldanamycin-0.37
